Gene set: CPC009 HA1E 6H-BRD-K18726304-10.0
Species: Homo sapiens
Database: Enrichr library LINCS L1000 Chem Pert
Set type: genes differentially expressed after treatment with a drug or compound
Resource: https://clue.io/

Up-regulated or higher (81):
IFI44L, PHC1, C6orf62, ETAA1, IL16, PRPF18, EPS15, FBLN2, NR0B2, CCDC91, CNOT3, CNOT8, WASHC3, KIF5C, CCDC85B, KLF9, HDAC6, HNRNPA3, EHD2, PPP1CA, ASGR1, NKAPD1, OPRM1, IFNA14, INSL6,
TMEM97, NR4A1, IL22RA1, ESYT1, ARHGAP6, RREB1, HTR3A, NPTX1, DLGAP2, MELK, LAP3, TUBB6, HNRNPH2, MAT2A, CDC45, FLT1, DCTD, PSMF1, DAG1, ZNF132, HTR2C, TAF4, GLRX, MEST, SLC26A1,
BCL6, KCNJ12, TCF12, TAOK1, IQCH, DOCK10, CASP6, APOF, ADRA1A, IGHM, LHCGR, ACTB, ITGB4, CA4, ESR1, PPARG, HHLA1, PLCB3, ICAM1, C2orf72, NPTN, EPOR, CIAO3, NR0B1, CBX3,
GMFB, OAT, HSPH1, KCND3, LPCAT4, ARL6IP4

Down-regulated or lower (58):
NUSAP1, ABCG1, COPS7B, HAUS6, L1TD1, COL19A1, CFAP68, SH3BP5, BCR, PLA2G15, COPS8, DYNC2LI1, B4GALT7, ABAT, SMNDC1, SRCAP, INF2, ATP6V1D, RECK, GFPT1, FAM149B1, EHMT1, NPC1, CD7, CLDN7,
LRP10, ASMT, CCL5, BEX4, SLF2, VPS26C, STAT5B, ERAP1, JADE2, EPHA3, SATB1, NRIP1, ADSL, DAXX, FAM120A, APIP, TMEM109, PTK2B, MYO10, HLA-DMA, AAGAB, CDC14B, ENPP1, CENPS, TP53BP1,
DRAM1, EZH2, WNT6, DHX29, ALDH18A1, EDA, IL1R1, LINC01565
